Organism: Homo sapiens
Source: Harmonizome dataset LINCS L1000 CMAP CRISPR Knockout Consensus Signatures
Set type: gene perturbation
Association: gene-gene associations by differential expression of gene A following perturbation of gene B
Measurement: gene expression by L1000 assay

Increased expression (249):
CHAC1, SSBP2, AZGP1, LTF, LUM, FGG, CD52, NIBAN1, CD69, ALDH1A2, MAGEA3, TNFSF10, PLBD1, CHP1, TGM2, CTH, SLC19A2, CXCL13, ALB, G0S2, IFRD1, DDIT3, SERPINB9, GNAS, DNAJA3,
CXCL9, MAGED1, SELL, TACSTD2, GPX3, KRT19, PACSIN2, EXT1, BIRC3, MLPH, ASNS, GZMA, HP, INTS6, HACD1, FN1, RAD23B, CD40, CCL19, CPB2, ENPP4, ALDH2, CHI3L2, GIMAP6, CCNB1IP1,
IGFBP1, YME1L1, GARS1, EGR2, HPGD, ARG1, IQGAP2, IDO1, ALDH1A1, G6PD, FGFR1, PEG10, DCN, CLGN, DEPP1, BST2, SIDT2, GIMAP4, POLB, NDN, SLC38A4, EPAS1, TSPAN13, ACP3, SORT1,
FMO3, TBL1X, CNPY3, CRP, ALDH1A3, GPR65, ADH1B, ATF3, MEF2A, ALG6, APOA2, NPY, AKR1C2, LCK, GCH1, NAT1, EGFL6, CYP1B1, NID1, TRIM13, ARID4A, ORMDL2, AHSG, SRP54, RHOBTB3,
ADIPOR2, TLE4, COA3, UBR4, TBC1D8, TSC22D1, LAMC1, RHOB, CHI3L1, INHBE, CPD, EIF2AK3, COG7, CPB1, GPR18, UBL3, MOCOS, CP, DCHS1, IFNAR1, FGA, DDI2, BHMT2, FKBP1B, ARF3,
PANK2, ORC4, BTBD3, STAM, DIABLO, LEF1, SOBP, KYNU, CRISPLD2, GANAB, KHNYN, H1-0, RIPOR2, SUCO, MYH10, ZEB1, LEPR, TMEM135, RIT1, OSBPL9, SNAP23, IGFBP4, NAV3, AASS, PGD,
PHLDA1, ORC5, PON3, PDGFC, FUCA1, SRPRA, ORM1, TIMM17B, NCOA4, ANXA10, VAMP5, MED28, CASC3, GABRP, FOSL1, ARHGDIB, METRN, ADSL, PRKACB, RRAGA, LGMN, EIF4A1, CD1D, MAGEA4, GPR183,
RBKS, NKX3-1, FOXO1, KRT15, SPTSSA, ANXA3, GPC3, CYP2E1, EGR1, ZCCHC24, TBL2, SMARCA1, TRMT11, LAPTM4B, RAB20, PELI2, CCL20, CLDN4, GBP1, TTC17, KDM5B, E2F6, PDHX, GSTA4, GSPT2,
APOBEC3G, PRKAR2B, SERPINA7, TMEM106B, RNF167, GZMK, MAP2K4, BAZ2B, POP4, CHMP4A, SAA4, CCL15, CXCL10, FGB, CYP2C8, ATG101, RASGRP1, TRIB2, HTR2B, TFPI, RETREG3, SEC24A, SRD5A1, CLEC7A, GZMH,
SLC25A36, STK39, EPHX1, C1S, C9, KIN, NRBF2, DHDDS, MRPL20, MYO5C, C1orf54, TGDS, BTN3A2, SLC25A46, SVIL, CTBS, AMPD3, TBC1D9, SNAPC5, RFC2, ZNF518A, ICAM2, LAMA4, POLR2D

Decreased expression (249):
CXCL14, HMGCS1, TFF3, CD320, FCGBP, LAMP5, S100A8, TXN, CLTB, MAB21L2, LRP4, CLIC5, LGALS4, GREM1, FERMT1, CASP2, CEACAM5, MUC2, NT5E, TFF1, RAB21, HOXC6, DAXX, CHGB, MMP1,
SLC12A2, BHLHE41, GAS6, S100A9, KRT20, MDFIC, GRB7, IL17RB, TNNT1, DEFA5, MMP3, MMP9, AOC1, CRABP1, TPM2, DPEP1, KLK10, RNASET2, MFAP5, VSNL1, COL10A1, SNAP25, PCK1, DAB2, CEACAM7,
HEPH, CDHR5, DTX4, MAP7, GAS1, SCGB2A2, CA4, CLCA1, AHNAK, PLXNB1, RASA4, CES3, ITM2C, CXADR, EIF2S3, ADAT1, CDCA4, SLC1A3, IGFBP5, TNC, S100A10, LPCAT1, ZG16, KCNJ15, SATB2,
TFRC, RBM8A, TWIST1, SYT1, RNF128, REX1BD, PKP2, ADIRF, KLF6, TSPO, CDH11, OLFM4, DOK5, TIMM22, CXCL5, HS3ST2, DRAM1, LEFTY1, RTN2, GUCA2A, CTSZ, OLFM1, GPA33, CYP27B1, ENGASE,
COMP, BASP1, SLC26A3, CDH17, PI3, FABP1, CA12, ASRGL1, SLC75A1, SIK1, SCGB1D2, PLAU, TFDP1, SPOCK1, SKP2, OPHN1, CFD, FGFR3, TOB1, SRGN, AMACR, HELLS, REG1B, AQP3, VIL1,
INSR, AZU1, ZFP36L2, GPM6A, CDC45, ECT2, GBA3, PABPC4, PPBP, KLK7, QPRT, HSPB8, PF4, MEIS1, SEL1L3, FDPS, GOLGA8A, CDKN2A, FADS1, COL7A1, XPO7, ITGB4, FGFR4, HOMER3, INHBA,
VPS28, NOX1, MMP12, CREB3L2, MUC5B, FBXL12, PLK1, RNASE1, DDX21, LGALS1, TNFAIP6, BAMBI, EMP2, ISYNA1, ARHGEF40, DKFZP586I1420, ZFC3H1, SNTB2, VIM, ATP8B1, LINC00623, BMAL1, MUC16, PPP3CA, LMNB2,
DUSP7, MYH11, JAG2, TMEM160, LSM5, CA2, USB1, SDC2, HOXA10, DEFA6, SDC1, KRT8, SLC16A1, HBB, MEN1, MBOAT2, RAPGEF5, SLC25A5, ARHGEF18, TRIP13, CGA, WT1, SLCO3A1, NOTCH1, PKM,
SORBS3, NDRG1, PRODH, ZNF721, KLF5, NUP210, ATP5F1D, INAVA, LTBP2, HIP1, COL17A1, TCN1, MISP, PTPRN2, MATN2, FGFBP1, OAS3, FCHO1, LRRC19, DNAJC6, SLC30A1, CALD1, PIH1D1, ADAP1, ADCY9,
EPHB3, NTRK2, RAI14, SCD5, ETS2, TCTN2, PAQR4, EDN3, BMP2, USH1C, ARL4C, RAB40B, RASIP1, C3, AGR2, RBBP4, GUCY2C, NELL2, PTPRO, MOK, TGFBI, ZBED2, CCNF, HSPA2

Gene set: FBP1
fructose-1,6-bisphosphatase 1. Fructose-1,6-bisphosphatase 1, a gluconeogenesis regulatory enzyme, catalyzes the hydrolysis of fructose 1,6-bisphosphate to fructose 6-phosphate and inorganic phosphate. Fructose-1,6-diphosphatase deficiency is associated with hypoglycemia and metabolic acidosis. [provided by RefSeq, Jul 2008] (NCBI Entrez Gene Database, 2203)
Link: https://ncbi.nlm.nih.gov/gene/2203
